LJP006 MCF7 24H-AZD-7762-10
Homo sapiens, Enrichr library LINCS L1000 Chem Pert

Set type: genes differentially expressed after treatment with a drug or compound
Resource: https://clue.io/

Up-regulated or higher (148):
CTSL, ERBB4, DYNLRB1, RFX5, PLEKHB1, EIF4B, CPS1, SCG5, FAM162A, TF, GADD45A, POLR1D, MINDY1, BEX1, RSRP1, CDK5RAP3, WFDC2, KIF5C, SAT1, RPS4Y1, COL1A1, H2BC21, HDAC6, ARHGAP29, GAA,
SLC39A6, AZGP1, GLRX, FOXO4, BNIP3L, LETMD1, OXTR, IGFBP3, PIK3IP1, TRIM22, COL1A2, PTGS1, STXBP1, GBE1, IRS2, TLE4, RPL31, ERBB2, TAPBPL, DDB2, GOLGA8H, RPS27L, BTN3A2, EIF1AY, GRN,
SERPINA5, BAZ2B, PLCB4, SERPINB2, PDZK1IP1, EFNA1, CPE, CP, TOB1, HLA-E, TXNIP, CXCL10, REEP1, WIPI1, TMEM45A, MX2, CALCOCO1, DGLUCY, SEMA3B, KCNMA1, ALDOC, LPGAT1, TESC, SH3BP5, TARBP1,
IER3, SPAG4, TNFRSF10B, NDRG1, ZMAT3, ENPP4, FBN2, IFI6, SCPEP1, ZDHHC11, ZBED2, DNAJC12, SELENOP, ITPRID2, AAMDC, KLHL24, ACKR3, BECN1, RAP1GAP, PRUNE2, PINK1, CCN2, COLEC12, PEG10, PNRC1,
H2AC6, PAM, BTN3A3, BTG1, SERPINI1, ALDH3B1, GLUL, NUCB2, RNASET2, H2BC5, AMPD3, MEIS1, DUSP1, DENND2D, MKRN1, ORAI3, TMEM59, TMT1A, LGR4, GUSBP11, FXYD2, PSMB9, MSLN, TSPAN7, PAN2,
CST3, MAGI2, NUPR1, WDR45, SPATA20, FDFT1, IGF1R, MAGED2, CCN1, BTN3A1, GBP1, MFAP5, GABARAPL1, CD163, TSC22D3, IGBP1, SNHG32, TENT5A, CD44, SCAMP1, SCNN1A, FAM117A, ISG20

Down-regulated or lower (119):
- EXO1 (exonuclease 1)
- SEPTIN11 (septin 11)
- PSMC3 (proteasome 26S subunit, ATPase 3)
- HELLS (helicase, lymphoid specific)
- UGDH (UDP-glucose 6-dehydrogenase)
- PBK (PDZ binding kinase)
- CKS1B (CDC28 protein kinase regulatory subunit 1B)
- ATAD2 (ATPase family AAA domain containing 2)
- SHCBP1 (SHC binding and spindle associated 1)
- ODC1 (ornithine decarboxylase 1)
- PUS7 (pseudouridine synthase 7)
- MCM3 (minichromosome maintenance complex component 3)
- GINS3 (GINS complex subunit 3)
- DNA2 (DNA replication helicase/nuclease 2)
- KIF15 (kinesin family member 15)
- INPP4B (inositol polyphosphate-4-phosphatase type II B)
- OIP5 (Opa interacting protein 5)
- DLGAP5 (DLG associated protein 5)
- CDK4 (cyclin dependent kinase 4)
- FABP5 (fatty acid binding protein 5)
- GINS1 (GINS complex subunit 1)
- BRCA1 (BRCA1 DNA repair associated)
- CENPU (centromere protein U)
- CCNF (cyclin F)
- MCM2 (minichromosome maintenance complex component 2)
- EFHD1 (EF-hand domain family member D1)
- GPRC5A (G protein-coupled receptor class C group 5 member A)
- EXOSC2 (exosome component 2)
- PDGFRA (platelet derived growth factor receptor alpha)
- MSH2 (mutS homolog 2)
- NCAPH (non-SMC condensin I complex subunit H)
- TUBB (tubulin beta class I)
- TNC (tenascin C)
- GINS2 (GINS complex subunit 2)
- MRTO4 (MRT4 homolog, ribosome maturation factor)
- PPIF (peptidylprolyl isomerase F)
- TMPO (thymopoietin)
- MCM7 (minichromosome maintenance complex component 7)
- NES (nestin)
- MCM10 (minichromosome maintenance 10 replication initiation factor)
- DBF4 (DBF4-CDC7 kinase regulatory subunit)
- DTL (denticleless E3 ubiquitin protein ligase adapter)
- ENO1 (enolase 1)
- HSPA8 (heat shock protein family A (Hsp70) member 8)
- RAD54B (RAD54 homolog B)
- MALL (mal, T cell differentiation protein like)
- PCLAF (PCNA clamp associated factor)
- ASF1B (anti-silencing function 1B histone chaperone)
- CHEK2 (checkpoint kinase 2)
- RAD51AP1 (RAD51 associated protein 1)
- TLCD3A (TLC domain containing 3A)
- FEN1 (flap structure-specific endonuclease 1)
- RAD51 (RAD51 recombinase)
- MYBL2 (MYB proto-oncogene like 2)
- MEX3D (mex-3 RNA binding family member D)
- CDC6 (cell division cycle 6)
- ACOT7 (acyl-CoA thioesterase 7)
- TFRC (transferrin receptor)
- PRMT1 (protein arginine methyltransferase 1)
- PDSS1 (decaprenyl diphosphate synthase subunit 1)
- USP1 (ubiquitin specific peptidase 1)
- MCM6 (minichromosome maintenance complex component 6)
- HSPH1 (heat shock protein family H (Hsp110) member 1)
- PUM3 (pumilio RNA binding family member 3)
- DCTPP1 (dCTP pyrophosphatase 1)
- EFEMP1 (EGF-like fibulin extracellular matrix protein 1)
- CENPN (centromere protein N)
- MCM4 (minichromosome maintenance complex component 4)
- SUV39H1 (SUV39H1 histone lysine methyltransferase)
- WDHD1 (WD repeat and HMG-box DNA binding protein 1)
- H2AX (H2A.X variant histone)
- RRM1 (ribonucleotide reductase catalytic subunit M1)
- CCNA2 (cyclin A2)
- CDC42 (cell division cycle 42)
- MAD2L1 (mitotic arrest deficient 2 like 1)
- PLK1 (polo like kinase 1)
- EPB41L2 (erythrocyte membrane protein band 4.1 like 2)
- POLE2 (DNA polymerase epsilon 2, accessory subunit)
- RRM2 (ribonucleotide reductase regulatory subunit M2)
- CDCA4 (cell division cycle associated 4)
- LMNB2 (lamin B2)
- HOXA10 (homeobox A10)
- MYBL1 (MYB proto-oncogene like 1)
- CDC25A (cell division cycle 25A)
- ZWILCH (zwilch kinetochore protein)
- EZH2 (enhancer of zeste 2 polycomb repressive complex 2 subunit)
- LMNB1 (lamin B1)
- GTSE1 (G2 and S-phase expressed 1)
- LTF (lactotransferrin)
- LOXL1 (lysyl oxidase like 1)
- NET1 (neuroepithelial cell transforming 1)
- DSCC1 (DNA replication and sister chromatid cohesion 1)
- EGR3 (early growth response 3)
- SKP2 (S-phase kinase associated protein 2)
- CCND1 (cyclin D1)
- KIF11 (kinesin family member 11)
- RFC3 (replication factor C subunit 3)
- MKI67 (marker of proliferation Ki-67)
- TUBB6 (tubulin beta 6 class V)
- PRKD3 (protein kinase D3)
- EIF1AX (eukaryotic translation initiation factor 1A X-linked)
- MELK (maternal embryonic leucine zipper kinase)
- CEBPA (CCAAT enhancer binding protein alpha)
- CCNE2 (cyclin E2)
- EFS (embryonal Fyn-associated substrate)
- MGP (matrix Gla protein)
- MCM5 (minichromosome maintenance complex component 5)
- DHFR (dihydrofolate reductase)
- HNRNPAB (heterogeneous nuclear ribonucleoprotein A/B)
- SPC25 (SPC25 component of NDC80 kinetochore complex)
- BIRC5 (baculoviral IAP repeat containing 5)
- RIOX1 (ribosomal oxygenase 1)
- EMP1 (epithelial membrane protein 1)
- SLC5A6 (solute carrier family 5 member 6)
- PKIA (cAMP-dependent protein kinase inhibitor alpha)
- SPP1 (secreted phosphoprotein 1)
- RFC2 (replication factor C subunit 2)
- TIPIN (TIMELESS interacting protein)
- TIAM1 (TIAM Rac1 associated GEF 1)
